Gene list: AK2
Organism: Homo sapiens
Source: Harmonizome dataset CM4AI KOLF21J CRISPRi Gene Perturbation Atlas
Set type: gene perturbation
Association: gene-gene perturbation associations by differential expression of gene A following perturbation of gene B
Measurement: gene expression by RNA-seq
adenylate kinase 2. Adenylate kinases are involved in regulating the adenine nucleotide composition within a cell by catalyzing the reversible transfer of phosphate groups among adenine nucleotides. Three isozymes of adenylate kinase, namely 1, 2, and 3, have been identified in vertebrates; this gene encodes isozyme 2. Expression of these isozymes is tissue-specific and developmentally regulated. Isozyme 2 is localized in the mitochondrial intermembrane space and may play a role in apoptosis. Mutations in this gene are the cause of reticular dysgenesis. Alternate splicing results in multiple transcript variants. Pseudogenes of this gene are found on chromosomes 1 and 2.[provided by RefSeq, Nov 2010] (NCBI Entrez Gene Database, 204)

Increased expression (244):
ATP13A5 NXPH3 TRIM15 TEX13B ZEB2 DNASE1L2 CD160 UGT1A9 BTLA SERPINE3 HORMAD1 RUNDC3A EGFL8 CELF3 SLC26A1 OR2A1 CD300E UCK1 COL19A1 NDRG1 TMPRSS11A HLF ENPP7 INHBA VCX2
SACK1A OSGIN1 OR10A2 RGL3 SLC28A2 ACVRL1 DPPA3 DLL4 NAA11 CRYGA CRYGN B3GNT8 LGALS2 MRC1 CYP4F12 NRROS GFI1 PTAFR HBA1 SLC22A13 SIGLEC1 MSC GYPE C19orf67 GPR26
MYOM3 GIMAP2 TCAF2 ATG4A LOC124900192 CCDC9B VSIR SPATS1 ALDOB AVPR1A AVPR1B CAPN6 PLN SPRR2F CEACAM8 PAPOLB DERPC EPOP CATSPERZ LINC02268 LRRC8C-DT PRRT1B H2BK1 LOC124902436 SMIM45
RHEX H3C14 CFAP276 H2BW2 H1-8 FCMR ARMCX5-GPRASP2 SH3TC2 DMBX1 SCRT2 SIM2 NR1I3 MEOX1 ANXA13 IRF8 MAP1LC3C GGT5 NKX2-5 C1QTNF2 GSC VCX3A MAGIX KHDC1L KCND3 TAF1L
SLC22A8 SDR16C5 MROH5 HNF1A TMEM119 NPIPB8 FAM131C FOXD1 CTSF MAPK11 IL12B FGR ANKRD62 FOSB SPATA9 CFAP47 ONECUT3 TPPP3 DCAF8L2 CARNS1 CRHBP SYNGR4 OR11G2 CYP2C19 CHRM1
FUT6 POTEF POTEI C17orf107 PCDHGB5 CDH10 KLHL6 DRD1 AQP8 KLHL40 SLC6A17 SPINK9 SLC11A1 DRD3 ZBP1 LCT P2RX1 ITGBL1 FNDC8 CCDC185 ZNF132 MRLN TTLL10 GABRB1 IRGM
PODN SPAG6 CLCF1 GCGR OR5A1 HIGD1C MEIG1 RBP4 SFTA2 TEX26 GAD2 HMX3 LDHC ART1 MPP4 KCNU1 HIC1 HES2 CFAP54 CXorf58 LAMB3 SLC25A31 ORM1 OR51I2 CSDC2
MMP13 ANGPTL3 OR10G3 PTPN9 PSTPIP1 CD34 GAS2L2 PSD2 VPREB3 TYR GDPD4 OPN1SW H4C2 SHD GET4 NHERF1 CYP51A1 COL6A5 SMIM47 CHLSN SEZ6L GNA14 PRKCZ CSTB MVB12A
CHMP2A TMEM145 AAMP OR4D1 PRKG2 ISM1 FDXR MAP4K4 ACADL TMEM255A GANC MIEF2 CCDC142 ZNF880 NAA50 TRIM8 QPRT CAND1 KCNMB2 ARHGEF39 APLP1 NGLY1 MYEF2 NUP133 PDS5A
KIAA0825 CAB39L PDZD2 RPRML BIN1 IK EVC PLXNA1 FAM107B QRICH1 TRAP1 FAM110C DBR1 CDC42BPB PLEKHM2 TMEM268 GABRE RUSC2 ACAP1

Decreased expression (106):
SMKR1, DPRX, C11orf96, PIH1D2, NPAP1, NIPSNAP3B, SCN2A, BTC, ADRB2, SUSD2, USP50, TAX1BP1, MXD1, TRPM1, CHRNB3, ANGPTL4, IDH3G, SAXO2, MAP3K19, NR3C2, MLLT11, SHISAL2A, GOLGA8H, ZSCAN31, PLA2G2A,
CDKL4, RASA4, IGIP, PP2D1, AXDND1, RAB11FIP5, BAHCC1, ELF3, ZCCHC18, UQCRC2, ETNK1, SMPDL3A, ERAS, AP3S1, CFD, IFITM2, ITPRIP, FMNL2, HSP90AA1, B3GAT3, TENM4, SCN8A, CCDC71, EGFLAM, PDE7A,
AK2, IRS4, ICA1, TNNI3K, ZBTB10, IKZF4, ZNF429, NUAK1, HARS1, ADM, TET1, DPY19L2, LOC122526780, FAM120B, ZNF233, LAG3, DEF6, MMP28, MRO, BRINP2, GTF2H3, LHPP, HBEGF, IPCEF1, DAZAP1,
IER5, CTNNA1, H2BC17, MXRA8, FAM111A, APOLTP, MIMS1, GASK1A, FZD7, NOTCH2, GPC2, MICALL1, CDKL1, ZNF723, PDZD11, GALNT6, RASAL1, H2AC13, ZIC1, TACR1, MYO5B, USP6, TGFA, PNMA3, LMTK2,
R3HDM1, THEM4, BEND5, IFT43, UBE2D1, ANGPT2
